CPC019 PC3 6H-BRD-K03814443-10.0
Homo sapiens, Enrichr library LINCS L1000 Chem Pert

Set type: genes differentially expressed after treatment with a drug or compound
Resource: https://clue.io/

Up-regulated or higher (9):
- LOC100499177
- CRY2 (cryptochrome circadian regulator 2)
- ELK4 (ETS transcription factor ELK4)
- ADCY2 (adenylate cyclase 2)
- DSP (desmoplakin)
- BLZF1 (basic leucine zipper nuclear factor 1)
- AKAP13 (A-kinase anchoring protein 13)
- NR3C1 (nuclear receptor subfamily 3 group C member 1)
- RETREG2 (reticulophagy regulator family member 2)

Down-regulated or lower (22):
- COPS7B (COP9 signalosome subunit 7B)
- CRCT1 (cysteine rich C-terminal 1)
- HSPH1 (heat shock protein family H (Hsp110) member 1)
- AGK (acylglycerol kinase)
- MELK (maternal embryonic leucine zipper kinase)
- HUS1 (HUS1 checkpoint clamp component)
- GFUS (GDP-L-fucose synthase)
- NPAS2 (neuronal PAS domain protein 2)
- TANC2 (tetratricopeptide repeat, ankyrin repeat and coiled-coil containing 2)
- HUNK (hormonally up-regulated Neu-associated kinase)
- CCL18 (C-C motif chemokine ligand 18)
- NOSIP (nitric oxide synthase interacting protein)
- LGI1 (leucine rich glioma inactivated 1)
- PPBP (pro-platelet basic protein)
- AKIRIN2-AS1
- COL4A3 (collagen type IV alpha 3 chain)
- ANO10 (anoctamin 10)
- DLEC1 (DLEC1 cilia and flagella associated protein)
- IGHM (immunoglobulin heavy constant mu)
- GATA3 (GATA binding protein 3)
- TCF12 (transcription factor 12)
- TAF6 (TATA-box binding protein associated factor 6)
